Gene list: CRCGN017_MCF10A.TP53.M_24H:E02
Species: Homo sapiens
Database: Harmonizome dataset Carcinogenome Chemical Perturbation Carcinogenicity Signatures
Description: tetrakis(hydroxymethyl)phosphonium sulfate 33.99 um perturbation at 24 h in MCF10A.TP53.M (Carcinogenome)
Set type: small molecule perturbation
Association: gene-small molecule perturbation associations by differential expression of gene following small molecule perturbation
Measurement: gene expression by L1000 assay

Increased expression (105):
TRIM13, ABCC5, UBQLN2, NUCB2, AGR2, CCL2, USP7, TMEM186, AKR1C3, TSPAN6, TSKU, KLHDC2, TXNL4B, ENTPD3, ACAA1, GCLC, HBA1, ZBED5, ID2, CNPY3, WIF1, CYP4F11, CP, ZNF85, SMIM41,
GARRE1, AKR1C1, CNRIP1, IPO13, ABCC1, EPN2, LRRC47, EIF2AK1, DAPL1, CAPN1, SLC35C1, ALDH3A2, LRRC61, CLXN, ZNF195, PACS2, EPHX1, POMGNT1, CCR2, ADORA3, STAP1, GPX2, EDAR, MSMB, METTL22,
ERI2, MRTFB, NALF1, TMEM14B, ADH7, COL11A1, TRIM8, HERC3, ZKSCAN2, MARCHF1, HNRNPC, RTL10, PMM2, TF, ALDH3A1, SQSTM1, HGSNAT, PTCD1, TRAPPC14, TRMT61B, ZNF12, BCL2L1, LPAR6, PSENEN, PIGT,
HABP2, LCK, SHC1, SPSB1, U2AF2, TALDO1, POLR3B, SETMAR, CDK5RAP1, TRIM39-RPP21, HPSE, ZNF668, ASIC1, FANCF, TBC1D30, CACNG2, ZDHHC13, SEPHS2, OSGIN1, ABHD14A, ERMAP, RASGRP1, GHR, LYRM1, PRSS8,
BCL11A, TTC9, CFI, MRPS18A, STYXL1

Decreased expression (102):
- KIF14 (kinesin family member 14)
- ACOT9 (acyl-CoA thioesterase 9)
- KRT14 (keratin 14)
- HMG20B (high mobility group 20B)
- UFM1 (ubiquitin fold modifier 1)
- ATP11B (ATPase phospholipid transporting 11B (putative))
- VDAC1 (voltage dependent anion channel 1)
- JMJD6 (jumonji domain containing 6, arginine demethylase and lysine hydroxylase)
- KDM3A (lysine demethylase 3A)
- BID (BH3 interacting domain death agonist)
- G3BP1 (G3BP stress granule assembly factor 1)
- PRELID3B (PRELI domain containing 3B)
- PDHA1 (pyruvate dehydrogenase E1 subunit alpha 1)
- TPK1 (thiamin pyrophosphokinase 1)
- UQCR10 (ubiquinol-cytochrome c reductase, complex III subunit X)
- EXOSC8 (exosome component 8)
- UPF2 (UPF2 regulator of nonsense mediated mRNA decay)
- SMN2 (survival of motor neuron 2, centromeric)
- SDHB (succinate dehydrogenase complex iron sulfur subunit B)
- MSMO1 (methylsterol monooxygenase 1)
- SCML2 (Scm polycomb group protein like 2)
- AHCTF1 (AT-hook containing transcription factor 1)
- NUDT19 (nudix hydrolase 19)
- MSN (moesin)
- SAP30BP (SAP30 binding protein)
- APOO (apolipoprotein O)
- USPL1 (ubiquitin specific peptidase like 1)
- SCML1 (Scm polycomb group protein like 1)
- PRDX4 (peroxiredoxin 4)
- DEPDC1 (DEP domain containing 1)
- PRKAR1A (protein kinase cAMP-dependent type I regulatory subunit alpha)
- KIF18A (kinesin family member 18A)
- HOXB9 (homeobox B9)
- MXRA7 (matrix remodeling associated 7)
- NAA16 (N-alpha-acetyltransferase 16, NatA auxiliary subunit)
- USP39 (ubiquitin specific peptidase 39)
- DCP2 (decapping mRNA 2)
- CLCC1 (chloride channel CLIC like 1)
- HOMER1 (homer scaffold protein 1)
- RBM23 (RNA binding motif protein 23)
- CKAP2 (cytoskeleton associated protein 2)
- MAT2B (methionine adenosyltransferase 2 non-catalytic beta subunit)
- ASPM (assembly factor for spindle microtubules)
- SKA1 (spindle and kinetochore associated complex subunit 1)
- POLR3D (RNA polymerase III subunit D)
- PTTG1 (PTTG1 regulator of sister chromatid separation, securin)
- AURKA (aurora kinase A)
- PER1 (period circadian regulator 1)
- BCL10 (BCL10 immune signaling adaptor)
- ING1 (inhibitor of growth family member 1)
- GMCL1 (germ cell-less 1, spermatogenesis associated)
- TUBGCP3 (tubulin gamma complex component 3)
- FER (FER tyrosine kinase)
- GNG5 (G protein subunit gamma 5)
- ATP5PD (ATP synthase peripheral stalk subunit d)
- MEX3C (mex-3 RNA binding family member C)
- FFAR2 (free fatty acid receptor 2)
- UCHL5 (ubiquitin C-terminal hydrolase L5)
- LOC102724594 (U2 small nuclear RNA auxiliary factor 1 like 5)
- CAVIN3 (caveolae associated protein 3)
- CDC25B (cell division cycle 25B)
- TAF1A (TATA-box binding protein associated factor, RNA polymerase I subunit A)
- SHCBP1 (SHC binding and spindle associated 1)
- KIF20A (kinesin family member 20A)
- CXCL8 (C-X-C motif chemokine ligand 8)
- SNAPC1 (small nuclear RNA activating complex polypeptide 1)
- TMEM38B (transmembrane protein 38B)
- SEC61B (SEC61 translocon subunit beta)
- SPAG5 (sperm associated antigen 5)
- COLGALT1 (collagen beta(1-O)galactosyltransferase 1)
- TEX30 (testis expressed 30)
- PFDN2 (prefoldin subunit 2)
- CIAPIN1 (cytokine induced apoptosis inhibitor 1)
- DIS3 (DIS3 exosome endoribonuclease and 3'-5' exoribonuclease)
- COL4A2 (collagen type IV alpha 2 chain)
- HMMR (hyaluronan mediated motility receptor)
- ZEB2 (zinc finger E-box binding homeobox 2)
- CDK1 (cyclin dependent kinase 1)
- S100A7 (S100 calcium binding protein A7)
- CEP63 (centrosomal protein 63)
- CLINT1 (clathrin interactor 1)
- FAM216A (family with sequence similarity 216 member A)
- EGR3 (early growth response 3)
- FKTN (fukutin)
- HLTF (helicase like transcription factor)
- IL24 (interleukin 24)
- PPP2R2A (protein phosphatase 2 regulatory subunit Balpha)
- SLC25A24 (solute carrier family 25 member 24)
- HOXC6 (homeobox C6)
- MIS18BP1 (MIS18 binding protein 1)
- NT5DC2 (5'-nucleotidase domain containing 2)
- BNIP2 (BCL2 interacting protein 2)
- AK4 (adenylate kinase 4)
- MIA (MIA SH3 domain containing)
- STX11 (syntaxin 11)
- EZH2 (enhancer of zeste 2 polycomb repressive complex 2 subunit)
- AKAP17A (A-kinase anchoring protein 17A)
- DDX10 (DEAD-box helicase 10)
- CHSY1 (chondroitin sulfate synthase 1)
- NCK2 (NCK adaptor protein 2)
- HMG20A (high mobility group 20A)
- COQ10B (coenzyme Q10B)
